Organism: Rattus norvegicus
Source: Enrichr library TG GATES 2020
Set type: genes differentially expressed in rat or human cells and tissues after a compound
Resource: https://toxico.nibiohn.go.jp/english/

Genes (73):
- Alas1 (5'-aminolevulinate synthase 1)
- Als2cl (ALS2 C-terminal like)
- AMD2
- Angptl4 (angiopoietin-like 4)
- Atp23 (ATP23 metallopeptidase and ATP synthase assembly factor homolog)
- Bkgd (beta-keto-L-gulonate decarboxylase)
- Bmal1 (basic helix-loop-helix ARNT like 1)
- Bpgm (bisphosphoglycerate mutase)
- C2h4orf46 (similar to human chromosome 4 open reading frame 46)
- Ccn2 (cellular communication network factor 2)
- Ccna2 (cyclin A2)
- Ccnb1 (cyclin B1)
- Cdc25b (cell division cycle 25B)
- Clpx (caseinolytic mitochondrial matrix peptidase chaperone subunit X)
- Cry1 (cryptochrome circadian regulator 1)
- Cxcl14 (C-X-C motif chemokine ligand 14)
- Cyp26b1 (cytochrome P450, family 26, subfamily b, polypeptide 1)
- Cyp51 (cytochrome P450, family 51)
- Dapk1 (death associated protein kinase 1)
- Dbp (D-box binding PAR bZIP transcription factor)
- Ehbp1 (EH domain binding protein 1)
- Fan1 (FANCD2 and FANCI associated nuclease 1)
- Fdx2 (ferredoxin 2)
- Fndc4 (fibronectin type III domain containing 4)
- Fzd4 (frizzled class receptor 4)
- Gck (glucokinase)
- Gcnt2 (glucosaminyl (N-acetyl) transferase 2)
- Gfra1 (GDNF family receptor alpha 1)
- Gpm6a (glycoprotein m6a)
- Hbb-b1 (hemoglobin, beta adult major chain)
- Hes6 (hes family bHLH transcription factor 6)
- Hmgcr (3-hydroxy-3-methylglutaryl-CoA reductase)
- Hsd17b2 (hydroxysteroid (17-beta) dehydrogenase 2)
- Insig1 (insulin induced gene 1)
- Itgae (integrin subunit alpha E)
- Jade1 (jade family PHD finger 1)
- Cdk1 (cyclin-dependent kinase 1)
- Lgalsl (galectin-like)
- Mgll (monoglyceride lipase)
- Msmo1 (methylsterol monooxygenase 1)
- Nfe2 (nuclear factor, erythroid 2)
- Nr0b2 (nuclear receptor subfamily 0, group B, member 2)
- Nr1d1 (nuclear receptor subfamily 1, group D, member 1)
- Nr1d2 (nuclear receptor subfamily 1, group D, member 2)
- P2rx5 (purinergic receptor P2X 5)
- Pclaf (PCNA clamp associated factor)
- Pklr (pyruvate kinase L/R)
- Pnrc1 (proline-rich nuclear receptor coactivator 1)
- Ppard (peroxisome proliferator-activated receptor delta)
- Pparg (peroxisome proliferator-activated receptor gamma)
- Ppm1k (protein phosphatase, Mg2+/Mn2+ dependent, 1K)
- Prc1 (protein regulator of cytokinesis 1)
- Prelid2 (PRELI domain containing 2)
- Ptgr1 (prostaglandin reductase 1)
- Rhof (ras homolog family member F, filopodia associated)
- Rnf8 (ring finger protein 8)
- Rtn3 (reticulon 3)
- Scd (stearoyl-CoA desaturase)
- Sdr42e1 (short chain dehydrogenase/reductase family 42E, member 1)
- Slc25a10 (solute carrier family 25 member 10)
- Snx11 (sorting nexin 11)
- Sult2b1 (sulfotransferase family 2B member 1)
- Thrsp (thyroid hormone responsive)
- Tkfc (triokinase and FMN cyclase)
- Tmem252 (transmembrane protein 252)
- Tsku (tsukushi, small leucine rich proteoglycan)
- Tstd1 (thiosulfate sulfurtransferase like domain containing 1)
- Ttc3 (tetratricopeptide repeat domain 3)
- Ube2c (ubiquitin-conjugating enzyme E2C)
- Ugt2a1 (UDP glucuronosyltransferase family 2 member A1)
- Ugt2b1 (UDP glucuronosyltransferase 2 family, polypeptide B1)
- Usp18 (ubiquitin specific peptidase 18)
- Zfp90 (zinc finger protein 90)

Gene set: 28d PML
